LY2090314_NCI-H1573
Homo sapiens, Harmonizome dataset Tahoe Therapeutics Tahoe 100M Perturbation Atlas

LY2090314 perturbation in NCI-H1573 cell line (Tahoe Therapeutics)

Set type: drug perturbation
Association: gene-drug perturbation associations by differential expression of gene following drug perturbation
Measurement: gene expression by RNA-seq

Increased expression (100):
- HSP90B1 (heat shock protein 90 beta family member 1)
- TXNRD1 (thioredoxin reductase 1)
- FAM13A (family with sequence similarity 13 member A)
- PABPC1 (poly(A) binding protein cytoplasmic 1)
- NDRG1 (N-myc downstream regulated 1)
- P4HA1 (prolyl 4-hydroxylase subunit alpha 1)
- GCLC (glutamate-cysteine ligase catalytic subunit)
- TOP1 (DNA topoisomerase I)
- BRWD1 (bromodomain and WD repeat domain containing 1)
- TMEM165 (transmembrane protein 165)
- NGLY1 (N-glycanase 1)
- KMT2E (lysine methyltransferase 2E (inactive))
- GOLGB1 (golgin B1)
- PDIA3 (protein disulfide isomerase family A member 3)
- CAMTA1 (calmodulin binding transcription activator 1)
- PCBP2 (poly(rC) binding protein 2)
- OGA (O-GlcNAcase)
- P4HB (prolyl 4-hydroxylase subunit beta)
- PRRC2C (proline rich coiled-coil 2C)
- HYOU1 (hypoxia up-regulated 1)
- CANX (calnexin)
- UBA6 (ubiquitin like modifier activating enzyme 6)
- ANKRD11 (ankyrin repeat domain 11)
- GOLGA4 (golgin A4)
- SEC31A (SEC31 homolog A, COPII component)
- SRP54 (signal recognition particle 54)
- AKAP9 (A-kinase anchoring protein 9)
- SPAG9 (sperm associated antigen 9)
- HDLBP (high density lipoprotein binding protein)
- ADAM17 (ADAM metallopeptidase domain 17)
- LRBA (LPS responsive beige-like anchor protein)
- PUM2 (pumilio RNA binding family member 2)
- TES (testin LIM domain protein)
- PDIA6 (protein disulfide isomerase family A member 6)
- TMF1 (TATA element modulatory factor 1)
- HUWE1 (HECT, UBA and WWE domain containing E3 ubiquitin protein ligase 1)
- RICTOR (RPTOR independent companion of MTOR complex 2)
- ARRDC3 (arrestin domain containing 3)
- PAPOLA (poly(A) polymerase alpha)
- IGFBP3 (insulin like growth factor binding protein 3)
- SUCO (SUN domain containing ossification factor)
- MSN (moesin)
- PHLDA1 (pleckstrin homology like domain family A member 1)
- DNAJC3 (DnaJ heat shock protein family (Hsp40) member C3)
- NCKAP1 (NCK associated protein 1)
- LDHA (lactate dehydrogenase A)
- UBR5 (ubiquitin protein ligase E3 component n-recognin 5)
- RBPJ (recombination signal binding protein for immunoglobulin kappa J region)
- RNF145 (ring finger protein 145)
- BIRC6 (baculoviral IAP repeat containing 6)
- LMO7 (LIM domain 7)
- KDM2A (lysine demethylase 2A)
- SLC9D1 (solute carrier family 9 member D1)
- SCEL (sciellin)
- ETS1 (ETS proto-oncogene 1, transcription factor)
- BNIP3L (BCL2 interacting protein 3 like)
- COPA (coat protein complex I subunit alpha)
- YTHDC1 (YTH N6-methyladenosine RNA binding protein C1)
- SFPQ (splicing factor proline and glutamine rich)
- DYNC1H1 (dynein cytoplasmic 1 heavy chain 1)
- TTC3 (tetratricopeptide repeat domain 3)
- MARK3 (microtubule affinity regulating kinase 3)
- NFAT5 (nuclear factor of activated T cells 5)
- DSPP (dentin sialophosphoprotein)
- OGT (O-linked N-acetylglucosamine (GlcNAc) transferase)
- RAPGEF2 (Rap guanine nucleotide exchange factor 2)
- SEC24A (SEC24 homolog A, COPII component)
- SMG1 (SMG1 nonsense mediated mRNA decay associated PI3K related kinase)
- ATP13A3 (ATPase 13A3)
- ZC3H11A (zinc finger CCCH-type containing 11A)
- POTEF (POTE ankyrin domain family member F)
- ANKHD1 (ankyrin repeat and KH domain containing 1)
- TPD52 (tumor protein D52)
- FHIP1A (FHF complex subunit HOOK interacting protein 1A)
- CD163L1 (CD163 molecule like 1)
- ITCH (itchy E3 ubiquitin protein ligase)
- CTNNA1 (catenin alpha 1)
- SEPTIN2 (septin 2)
- TPM3 (tropomyosin 3)
- WASF2 (WASP family member 2)
- PTEN (phosphatase and tensin homolog)
- EEF2 (eukaryotic translation elongation factor 2)
- KANSL1 (KAT8 regulatory NSL complex subunit 1)
- RBM39 (RNA binding motif protein 39)
- ESRP1 (epithelial splicing regulatory protein 1)
- ZNF148 (zinc finger protein 148)
- ARID4B (AT-rich interaction domain 4B)
- CES1 (carboxylesterase 1)
- TSC22D2 (TSC22 domain family member 2)
- ZFC3H1 (zinc finger C3H1-type containing)
- GIGYF2 (GRB10 interacting GYF protein 2)
- STRN3 (striatin 3)
- SLK (STE20 like kinase)
- RNF149 (ring finger protein 149)
- GFPT1 (glutamine--fructose-6-phosphate transaminase 1)
- HELZ (helicase with zinc finger)
- ATP2B1 (ATPase plasma membrane Ca2+ transporting 1)
- TLK1 (tousled like kinase 1)
- MAP4K3 (mitogen-activated protein kinase kinase kinase kinase 3)
- DDX17 (DEAD-box helicase 17)

Decreased expression (100):
- GAPDH (glyceraldehyde-3-phosphate dehydrogenase)
- LRP1B (LDL receptor related protein 1B)
- PTPRM (protein tyrosine phosphatase receptor type M)
- EGFR (epidermal growth factor receptor)
- EFNA5 (ephrin A5)
- TMSB10 (thymosin beta 10)
- LOC112694756 (uncharaterized LOC112694756)
- MT2A (metallothionein 2A)
- CEACAM6 (CEA cell adhesion molecule 6)
- STAT1 (signal transducer and activator of transcription 1)
- PHLDB2 (pleckstrin homology like domain family B member 2)
- THSD4 (thrombospondin type 1 domain containing 4)
- INTS6 (integrator complex subunit 6)
- LAMC2 (laminin subunit gamma 2)
- RNF213 (ring finger protein 213)
- MCTP1 (multiple C2 and transmembrane domain containing 1)
- AHNAK (AHNAK nucleoprotein)
- VCL (vinculin)
- OSMR (oncostatin M receptor)
- PDLIM5 (PDZ and LIM domain 5)
- PDE4D (phosphodiesterase 4D)
- NABP1 (nucleic acid binding protein 1)
- PTGS2 (prostaglandin-endoperoxide synthase 2)
- SOD2 (superoxide dismutase 2)
- RPLP1 (ribosomal protein lateral stalk subunit P1)
- TPT1 (tumor protein, translationally-controlled 1)
- NCOA7 (nuclear receptor coactivator 7)
- CXCL8 (C-X-C motif chemokine ligand 8)
- PITPNC1 (phosphatidylinositol transfer protein cytoplasmic 1)
- PARP14 (poly(ADP-ribose) polymerase family member 14)
- MYO1E (myosin IE)
- AGAP1 (ArfGAP with GTPase domain, ankyrin repeat and PH domain 1)
- RPS24 (ribosomal protein S24)
- RPL35A (ribosomal protein L35a)
- FNDC3B (fibronectin type III domain containing 3B)
- CAV1 (caveolin 1)
- LPP (LIM domain containing preferred translocation partner in lipoma)
- CCND1 (cyclin D1)
- ZSWIM6 (zinc finger SWIM-type containing 6)
- SP100 (SP100 nuclear body protein)
- SLC38A1 (solute carrier family 38 member 1)
- S100A10 (S100 calcium binding protein A10)
- GM2A (ganglioside GM2 activator)
- EGR1 (early growth response 1)
- HLA-B (major histocompatibility complex, class I, B)
- CST3 (cystatin C)
- IFI6 (interferon alpha inducible protein 6)
- SHANK2 (SH3 and multiple ankyrin repeat domains 2)
- CD55 (CD55 molecule (Cromer blood group))
- MYO1D (myosin ID)
- SEMA4B (semaphorin 4B)
- RIGI (RNA sensor RIG-I)
- IMMP2L (inner mitochondrial membrane peptidase subunit 2)
- TMTC2 (transmembrane O-mannosyltransferase targeting cadherins 2)
- KRT18 (keratin 18)
- IGF1R (insulin like growth factor 1 receptor)
- ZMYND8 (zinc finger MYND-type containing 8)
- CSGALNACT1 (chondroitin sulfate N-acetylgalactosaminyltransferase 1)
- IER3 (immediate early response 3)
- RPL34 (ribosomal protein L34)
- CCSER1 (coiled-coil serine rich protein 1)
- GNB1 (G protein subunit beta 1)
- SLC12A2 (solute carrier family 12 member 2)
- PTPRN2 (protein tyrosine phosphatase receptor type N2)
- APP (amyloid beta precursor protein)
- ANKRD12 (ankyrin repeat domain 12)
- ANKRD10 (ankyrin repeat domain 10)
- ACTG1 (actin gamma 1)
- NRIP1 (nuclear receptor interacting protein 1)
- HOMER1 (homer scaffold protein 1)
- RPL30 (ribosomal protein L30)
- EPS8 (EGFR pathway substrate 8, signaling adaptor)
- RAD51B (RAD51 paralog B)
- DDX60 (DExD/H-box helicase 60)
- KRT7 (keratin 7)
- CATSPERB (catsper channel auxiliary subunit beta)
- SUMF1 (sulfatase modifying factor 1)
- PLSCR1 (phospholipid scramblase 1)
- NR4A1 (nuclear receptor subfamily 4 group A member 1)
- RPS27A (ribosomal protein S27a)
- AKR1C1 (aldo-keto reductase family 1 member C1)
- EIF2AK2 (eukaryotic translation initiation factor 2 alpha kinase 2)
- ARHGAP26 (Rho GTPase activating protein 26)
- SLC9A1 (solute carrier family 9 member A1)
- TRIM56 (tripartite motif containing 56)
- AHNAK2 (AHNAK nucleoprotein 2)
- CP (ceruloplasmin)
- RPS23 (ribosomal protein S23)
- MX1 (MX dynamin like GTPase 1)
- RPS25 (ribosomal protein S25)
- RPL31 (ribosomal protein L31)
- KYNU (kynureninase)
- OAS3 (2'-5'-oligoadenylate synthetase 3)
- NHS (NHS actin remodeling regulator)
- BIRC3 (baculoviral IAP repeat containing 3)
- TNS3 (tensin 3)
- NPC1 (NPC intracellular cholesterol transporter 1)
- SMAD3 (SMAD family member 3)
- RPL23 (ribosomal protein L23)
- NFKB1 (nuclear factor kappa B subunit 1)
